# GFI1

Organism: Homo sapiens
Source: CM4AI KOLF21J CRISPRi Gene Perturbation Atlas, Harmonizome

Up-regulated genes (252):
TRIM15, SRD5A3, F5, MORN5, ICA1L, C2orf66, SCRT1, GBP6, MAGEB3, HRH4, OLIG1, TMEM120B, CHRNA1, PGR, FATE1, COX7A1, HSPA4, S100PBP, CYP4Z1, CCL5, RSPH10B, TSPAN19, CD177, COL20A1, ACCS,
CST1, ADCY4, LOXL4, LY6H, GGN, CLDN2, PKDREJ, CLEC18C, GPR108, CROCC2, SSTR1, IL12A, PRR35, SPATA4, FAM43B, AP2A2, GRIA2, HBM, CCNI2, SMCO3, RASSF10, CA5A, RGL3, SLC6A3, PFKFB2,
PIH1D2, ASIC4, TCN1, INTS15, SLC4A1, ABCA12, SLC46A2, PHOX2A, ACVRL1, DYNC1H1, MIA, SLC34A1, NTMT2, PTCRA, PCDHGA5, PERP, IFIT1B, LAX1, CNOT7, OR2AK2, RTN4RL1, ROPN1, TMEM208, RETN, PCDHGA7,
NR1I3, NPIPA9, ZER1, KCTD4, FSHR, CORO6, P2RX1, GALR2, LCT, AMER2, SCGB1A1, APOBEC3G, PTCD2, SPON2, SLC26A6, LDAF1, GPT, GOLGA6B, WT1, EIF2S3, MGARP, CETP, PGLYRP4, WDR75, GARIN6,
GEMIN2, PENK, GABRR1, PLA2G5, OR2B6, ACSL5, CACNA2D4, FGGY, FBXO40, USPL1, ARHGAP15, ZNF676, SPRR2A, CCDC83, TUBA4B, ZNF264, ACTRT1, PLB1, VWA7, FAM240A, TRAF5, PIK3C2B, FZD1, KCNA7, DAO,
SOST, FETUB, CABP5, LAMB4, ST6GALNAC4, MTX2, CCL19, SPMIP7, POSTN, SPMAP2L, AADACL3, PCDHGA3, GMFG, SPATA17, PEAK3, CHRM4, RAB11FIP1, LOC114841035, NSG2, B3GNT8, TCEA3, NFASC, SLC7A4, DCAF12L2, H2AC19,
TDRD1, PGK2, FITM1, RAD51AP2, PSMA7, GPX5, TMEM89, GC, SDR16C5, SMIM28, CCR9, KIF5B, LRRD1, NUDT14, ACOT12, GAGE10, MUCL3, STYXL2, HNF1B, KCNK7, ZC2HC1B, CIMIP2B, LAMB3, MGAT3, GOLGA8R,
NT5C1B, MB, GRIN3B, RGS11, GRIA1, DUSP26, MGAM2, CCL25, COL15A1, DGCR6, KCNJ16, C17orf113, TCERG1L, SH3TC1, GCM2, LOC102724877, LMOD3, OR9H1, TRARG1, GJA3, RGPD1, CCN3, COLEC10, TTC36, TNS4,
EDAR, TRIM50, DLX6, AZGP1, PTMA, MESP1, MTFMT, JAML, SKOR1, VPREB3, TTBK1, YIPF7, LRRK2, SMIM47, NTRK1, DUSP13B, DCST1, TMPRSS15, FABP9, GVQW3, ZC3H11C, PCDHA4, MMP9, BTBD10, RUSF1,
UNC13C, PTGDR, TRIM42, ACKR1, FGF9, CLDN14, NHLRC4, CNTFR, PIK3R6, ITGAM, PPP1R2, MRPL53, SLC22A14, NWD2, SRL, ANKRD2, TENT5D, TRIM55, ABCC8, DLX3, AKR1B1, PNLDC1, WRAP53, NTSR2, RBM24,
MCIDAS, TTR
